Organism: Homo sapiens
Source: Enrichr library LINCS L1000 Chem Pert
Set type: genes differentially expressed after treatment with a drug or compound
Resource: https://clue.io/

Up-regulated or higher (167):
LAPTM4B, VWF, NTS, DSE, REEP5, CTBS, AQP1, SERPINA5, PDGFRL, HLA-DMB, GPX3, EPCAM, IFITM1, CHMP4A, TSPAN13, SERPING1, ADAM28, DNAJC6, SHANK2, ALDH5A1, FGL2, STAB1, ADI1, EIF2S3, ADA2,
LRRC17, GSN, CXCR4, RSAD2, ADGRF5, XYLT1, COBLL1, ENPP2, ZSCAN18, GPNMB, CYBA, MT1E, ACKR3, IGFBP7, RETREG1, BEX1, GPR183, LAMP3, SCNN1A, TMEM47, ADH1B, ABAT, FABP4, SERPINE1, CPE,
GNG7, MAN1A1, ADD3, GUCY1B1, CLIC5, SECISBP2L, BSG, CLGN, ADIPOR1, GUCY1A1, TRBC1, TSPAN7, ATP6V1D, COL11A1, RRAGD, ID4, PLS3, TNS1, SNHG32, RNF130, ASAH1, GPRC5B, CILP, BLNK, PDE1A,
CALD1, H1-2, MN1, EPHX1, CCN2, SFRP4, EGR1, CLIC2, RBP1, PTGIS, OPTN, MFAP5, RBKS, MDFIC, CLU, FHL1, SCG5, TUSC3, TMT1A, AMFR, SEL1L3, ANXA4, TCFL5, CFB, TMBIM6,
GAS6, BMP2, HLA-DPA1, HLA-DMA, SCG2, RGS5, ST6GALNAC2, MEF2C, CTSS, HLA-DQA1, CYBRD1, GSTM3, SULT1A1, IDO1, SERPINF1, FOLR1, RABGAP1L, FBN1, PTCH1, RGS1, IGHM, PDGFD, MAGEA3, GAMT, SELENBP1,
LAGE3, HLA-DPB1, HDGFL3, PLAGL1, FGFR3, TFPI2, MXRA7, SERPINA1, TXNIP, EPAS1, HLA-DQB1, MT1F, EIF5A, PECAM1, VAV3, THY1, PDK4, ALDH2, CTSO, LYN, FMO2, SELENOP, STC1, SPON1, ASPN,
DNPH1, PSENEN, DACT1, METRN, TPGS2, SNX10, SEPTIN6, TIMP3, MAGEA6, FKBP1B, ITM2A, CCL19, SKP1, KCNJ2, MYL9, PLVAP, GSTA1

Down-regulated or lower (90):
- NOP56 (NOP56 ribonucleoprotein)
- KRT14 (keratin 14)
- LTF (lactotransferrin)
- TCN1 (transcobalamin 1)
- MYBPC1 (myosin binding protein C1)
- AURKA (aurora kinase A)
- TDP1 (tyrosyl-DNA phosphodiesterase 1)
- ADO (2-aminoethanethiol dioxygenase)
- ADRB2 (adrenoceptor beta 2)
- ECD (ecdysoneless cell cycle regulator)
- CDC42EP4 (CDC42 effector protein 4)
- IER2 (immediate early response 2)
- FOSL1 (FOS like 1, AP-1 transcription factor subunit)
- CDC25A (cell division cycle 25A)
- CALML5 (calmodulin like 5)
- BTG1 (BTG anti-proliferation factor 1)
- TSPAN8 (tetraspanin 8)
- CENPA (centromere protein A)
- MAFF (MAF bZIP transcription factor F)
- DUSP6 (dual specificity phosphatase 6)
- S100A7 (S100 calcium binding protein A7)
- B3GNT1
- FEN1 (flap structure-specific endonuclease 1)
- TIPARP (TCDD inducible poly(ADP-ribose) polymerase)
- KEAP1 (kelch like ECH associated protein 1)
- CEACAM5 (CEA cell adhesion molecule 5)
- DNAJA1 (DnaJ heat shock protein family (Hsp40) member A1)
- CBR3 (carbonyl reductase 3)
- NKX3-1 (NK3 homeobox 1)
- PBK (PDZ binding kinase)
- DNAJB1 (DnaJ heat shock protein family (Hsp40) member B1)
- TNFRSF21 (TNF receptor superfamily member 21)
- GPRC5A (G protein-coupled receptor class C group 5 member A)
- LRIG1 (leucine rich repeats and immunoglobulin like domains 1)
- DUSP4 (dual specificity phosphatase 4)
- TOP2A (DNA topoisomerase II alpha)
- CSTF1 (cleavage stimulation factor subunit 1)
- POLE2 (DNA polymerase epsilon 2, accessory subunit)
- KIF20A (kinesin family member 20A)
- ZFP36L2 (ZFP36 like 2 zinc finger CCCH-type)
- MYC (MYC proto-oncogene, bHLH transcription factor)
- CCNA2 (cyclin A2)
- FABP5 (fatty acid binding protein 5)
- S100A2 (S100 calcium binding protein A2)
- SLCO4A1 (solute carrier organic anion transporter family member 4A1)
- HMGCS1 (3-hydroxy-3-methylglutaryl-CoA synthase 1)
- S100P (S100 calcium binding protein P)
- KRT19 (keratin 19)
- SUV39H1 (SUV39H1 histone lysine methyltransferase)
- DLGAP5 (DLG associated protein 5)
- RPP38 (ribonuclease P/MRP subunit p38)
- TOMM70 (translocase of outer mitochondrial membrane 70)
- GABRP (gamma-aminobutyric acid type A receptor subunit pi)
- TFAP2C (transcription factor AP-2 gamma)
- CANT1 (calcium activated nucleotidase 1)
- MLLT11 (MLLT11 transcription factor 7 cofactor)
- RIN2 (Ras and Rab interactor 2)
- SRGN (serglycin)
- HES1 (hes family bHLH transcription factor 1)
- ZNF185 (zinc finger protein 185 with LIM domain)
- SCEL (sciellin)
- CDC25B (cell division cycle 25B)
- DKK1 (dickkopf Wnt signaling pathway inhibitor 1)
- LBR (lamin B receptor)
- HSPA8 (heat shock protein family A (Hsp70) member 8)
- TUBB3 (tubulin beta 3 class III)
- CRYBG1 (crystallin beta-gamma domain containing 1)
- SFN (stratifin)
- PNP (purine nucleoside phosphorylase)
- IFI16 (interferon gamma inducible protein 16)
- CCNB1 (cyclin B1)
- NOTCH2 (notch receptor 2)
- BASP1 (brain abundant membrane attached signal protein 1)
- PDGFC (platelet derived growth factor C)
- PCNA (proliferating cell nuclear antigen)
- CRK (CRK proto-oncogene, adaptor protein)
- KIF14 (kinesin family member 14)
- SOX9 (SRY-box transcription factor 9)
- RGS2 (regulator of G protein signaling 2)
- MCM10 (minichromosome maintenance 10 replication initiation factor)
- MRPS2 (mitochondrial ribosomal protein S2)
- KRT15 (keratin 15)
- ZNF22 (zinc finger protein 22)
- RAE1 (ribonucleic acid export 1)
- TACSTD2 (tumor associated calcium signal transducer 2)
- TUBB4B (tubulin beta 4B class IVb)
- IER3 (immediate early response 3)
- CD58 (CD58 molecule)
- NRIP1 (nuclear receptor interacting protein 1)
- SERPINB5 (serpin family B member 5)

Set: LJP006 PC3 24H-A443654-10
